Gene list: BRD-K82837433_-666_A375_6.0_h_10.0_um
Species: Homo sapiens
Database: Harmonizome dataset LINCS L1000 CMAP Signatures of Differentially Expressed Genes for Small Molecules
Set type: small molecule perturbation
Association: gene-small molecule associations by differential expression of gene following small molecule perturbation
Measurement: gene expression by L1000 assay

Increased expression (78):
PADI2 DKK3 ARHGEF2 CLDN3 KLF10 MEF2A ADRB2 SELENBP1 ENO2 IGFBP2 CDKN1A PGK1 SATB2 BNIP3L CCN2 HILPDA BNIP3 IL1A MZB1 SIK1 PMAIP1 GSE1 COXFA4L2 DDIT4 HEPH
EFHD1 PLPP3 IGHD RNASE4 STC1 ETS1 TANK PDGFA PLAGL1 SERTAD2 CA1 DNAJB2 ADM STK38L MT1M VEGFA ALDOC HK2 HBEGF P4HA1 ANK3 AUTS2 GLRX JAG1 ISG20
MT1E 1060P11.3 MYC IER3 IGL IRF6 FXYD3 FEZ1 SORBS2 AK4 PDGFRA EGLN3 XBP1 TFF3 TXNIP INHBA CXCL8 DUSP6 CD55 PDK1 JCHAIN MT1F GATA6 BHLHE40 ACKR3
KLF4 FAM13A IGFBP3

Decreased expression (36):
- TRAM1 (translocation associated membrane protein 1)
- QPCT (glutaminyl-peptide cyclotransferase)
- SCML1 (Scm polycomb group protein like 1)
- COX11 (cytochrome c oxidase copper chaperone COX11)
- TOP2A (DNA topoisomerase II alpha)
- CENPA (centromere protein A)
- PLK1 (polo like kinase 1)
- PON2 (paraoxonase 2)
- HSPA8 (heat shock protein family A (Hsp70) member 8)
- DLGAP5 (DLG associated protein 5)
- GTSE1 (G2 and S-phase expressed 1)
- CDKN3 (cyclin dependent kinase inhibitor 3)
- HTATIP2 (HIV-1 Tat interactive protein 2)
- MARCKS (myristoylated alanine rich protein kinase C substrate)
- CDC25B (cell division cycle 25B)
- EMP3 (epithelial membrane protein 3 (MAM blood group))
- NUP62 (nucleoporin 62)
- MPZL1 (myelin protein zero like 1)
- RAD9A (RAD9 checkpoint clamp component A)
- UBE2S (ubiquitin conjugating enzyme E2 S)
- KIF20A (kinesin family member 20A)
- BAG3 (BAG cochaperone 3)
- KPNA2 (karyopherin subunit alpha 2)
- S100A10 (S100 calcium binding protein A10)
- TIPARP (TCDD inducible poly(ADP-ribose) polymerase)
- FBLN1 (fibulin 1)
- DACH1 (dachshund family transcription factor 1)
- LBR (lamin B receptor)
- HSPA1A (heat shock protein family A (Hsp70) member 1A)
- CEMIP2 (cell migration inducing hyaluronidase 2)
- MLEC (malectin)
- YTHDF1 (YTH N6-methyladenosine RNA binding protein F1)
- ARL6IP5 (ARF like GTPase 6 interacting protein 5)
- TACC3 (transforming acidic coiled-coil containing protein 3)
- NETO2 (neuropilin and tolloid like 2)
- AURKA (aurora kinase A)
